Organism: Homo sapiens
Source: Enrichr library L1000 Kinase and GPCR Perturbations
Set type: genes differentially expressed after knockdown, knockout, mutation or overexpression of the named gene
Resource: https://clue.io/

Up-regulated or higher (300):
MAP1A, RDH8, KLHL35, DCAF4, DSCR4, FOXL1, SPG7, VPS53, ASB8, SUPT7L, CRB1, PRKCA, IFT22, GRIN2A, CASR, TACR1, POU3F3, ARHGEF7, MIER2, PSG11, PPP4R4, CARD10, TCF7L2, PPARD, HTR4,
ZNF629, FLJ11292, OR2C1, LRRC23, ERC1, CNNM2, MTRF1L, SACK1E, RHBDL1, GRPR, HOXA11, KATNIP, NEU3, GFOD2, KRTAP1-3, KRTAP2-4, RPS20, DENND6B, TMEM212, HBE1, MYO7A, KCNJ14, BRD3OS, FARP2, MCM3AP,
RPS4X, DBP, MIF, KRT19P2, INVS, TCAF1, TNFRSF4, SIRT4, CREBBP, TRIM26, PTPRS, APC2, GPR161, TTC22, ATXN7L1, GRIA4, CHRNA10, SYDE1, SSTR2, ALDH1L1, NRIP2, KAZALD1, CACTIN, PCDHA9, ZNF343,
GTF2F1, COQ8A, INTS9, SLC9A8, WIZ, MC2R, SH3BP2, ZSCAN5A, ERICH1, SAG, PHKG1, BTK, COQ8B, THRA, DOT1L, FN3K, STAP2, TTPAL, SEMA4G, NAA60, DRC3, TNIP2, DMD, YJU2, NMT1,
LOC100131532, ZBTB7A, UBE2O, AMPD2, LHX3, WNT2B, GLI2, PSG4, UCP1, PCDHGA10, CCDC57, AP3D1, JAK3, TIMP1, SRD5A2, SNX11, RHO, PSMD5, CSDC2, EDC4, EHD1, GAS2L1, CSF2, KCND3, ADGRE2,
GYPB, GAS8-AS1, INTS15, GCNT4, OR1E1, RAB40AL, MED9, MAGIX, CTIF, BAIAP2, OR2F1, PARP11, MCFD2, MCPH1, FBXW10B, RGS12, MAMLD1, ZNF3, LAMB4, KIF26B, GML, TMEM238L, LY6G6E, ZNF556, ZNF235,
ITPR2, WNT3, HTR1A, MTCL2, CIAO1, NF2, ZER1, SLC8A1, DOCK5, WIPI2, MEAK7, GCK, IVD, PEF1, MCF2, AFG3L2, DDX49, TBC1D22A, MTNR1A, PPIL6, YY2, PLXNB2, PSMB8, FLRT1, ASMTL-AS1,
UBC, RBM10, EP300, KRT9, MTOR, NPHP1, SGSH, PRDM9, ADAM22, TTC38, SMPD3, IL3, ETV3, PPIP5K1, PACRG, ZNF79, CNOT4, EVI5, RAP1GAP, USP2, SPHK2, THPO, TRPM6, MOGAT2, SCN7A,
PYCR3, DKFZP434C153, LCAT, PPIA, MGAT3, IFNA6, GSN-AS1, ASIC1, PRO2964, URB1, LRP6, SYT12, C2orf68, AGFG2, SPATA6L, RPL19, AAK1, SIRT3, SLC66A3, ERC2-IT1, SYK, NPY6RP, PCDHA2, PLA2G2E, ZHX3,
POU3F1, TRIM10, BTN2A3P, CA7, DOCK6, NTNG1, SLC24A1, MGAT5, NFS1, TSNAXIP1, TBC1D13, BRSK2, IQCH, RNF216, GTPBP1, ARHGEF10, NKIRAS2, CLEC4M, MAP3K14, MVB12B, KAT2A, KPNA6, DLGAP1, ZNF460, PMS2P4,
AFF2, DCLK2, CBFA2T2, HOXD9, NEUROD4, IQCE, PDE7B, DNAI4, UBOX5, LATS1, EMX1, IFT38, GNA11, CHD4, DNAH2, REPS1, BOK, BCAT2, MAU2, APOBR, MLXIP, LRRN2, NPAP1, LETM1, KIR2DS4,
TIMM17A, ASMT, GCKR, ASB6, CYP2U1, SH2D4A, DLEC1, NEU2, LINC00574, FOXL2, PIAS4, VAV2, PHLPP2, NOX3, KIAA1654, SP2, RANBP10, SCN10A, LRTM1, GLP2R, RHD, CACNA1G, OR2H1, CREB3L1, GSTA3

Down-regulated or lower (300):
A4GALT, ABCB8, ABRAXAS2, ADAM12, ADAM30, ADCY10, ADGRF1, ADRA1D, ADRB1, AGA, AKAP4, AMELY, APOL5, AQP7, ARL8B, ARMCX4, ARNT, ARSB, ARSD, ATG12, ATP6V0A2, AURKA, BCAP29, BCL2L10, BPNT1,
BPY2, BTF3P11, C10orf88, CABP2, CACNA1B, CBL, CCDC134, CCDC86, CCIN, CD84, CDH9, CENPO, CEP85, CFL1, CHRNA4, CLCN1, CNGB1, COL19A1, CREBZF, CRHR1, CRHR2, CRYBA1, CRYBB2, CTAGE1, CYLC1,
CYLC2, DCAF15, DEF6, DGCR5, DLK2, DMC1, DNAJC8, DOC2A, DPY19L1, DUX1, ECH1, EDA, ENSA, EPCAM, EXOG, F11R, FBXO24, FCGR1A, FGF23, FLOT1, FOXD2, FOXN3-AS2, FRAS1, FUS, GABRQ,
GALR1, GDAP2, GET1, GIN1, GJC2, GLP1R, GLRX3, GMEB1, GNB1, GPN3, GPR31, GRIK3, GRIK4, GRK6, GRM8, GSTT4, GTPBP10, HCN2, HCN4, HCRTR1, HDGFL3, HECW1, HERC3, HLA-DOA, HOXD12,
HRH4, HROB, IFNA5, IGH, INSL6, IRGC, ITGA9, ITGB1, JPH2, KCNA3, KCNH4, KCNQ3, KCNV1, KCNV2, KDM3A, KIF22, KIF24, KIR2DL1, KLF8, KLK15, KRT37, LBX1, LDHAL6B, LILRB4, LIMD2,
LIMK1, LINC00837, LOC100129648, LRIT1, LZTS1, MAGEB3, MAGEC3, MAML3, MAPK8IP1, MBD2, MC5R, MELK, MIA2, MIP, MLH3, MNMIP1, MORC1, MORF4L1, MPV17, MSR1, MTHFR, MTMR10, MTNAP1, MUS81, N4BP2L2-IT2,
NACA4P, NCAPH2, NCR1, NECTIN1, NENF, NIN, NPAS1, NRP2, NT5M, NYX, OAZ3, OR10H2, OR2B6, OR2J3, OR3A2, OR7A17, OR7C1, OSTF1, OTOR, OTUD7B, PAPOLB, PAX3, PBRM1, PCDH1, PCDHGA11,
PCMT1, PDK3, PDX1, PHF24, PHF8, PIAS2, PIGO, PIK3R4, PIN1, PIN1P1, PKD2L1, PKDREJ, PLAAT2, PMCH, PMCHL1, POLR2B, POM121L2, POU6F2, PPIAL4A, PPP1R2C, PRAMEF10, PRDM14, PRKAA2, PRKACG, PRPS1L1,
PRR34, PRUNE1, PRY, PSORS1C1, PTPN11, PVT1, QPCTL, QRICH1, RASA3, RBM12B-AS1, RBMY2FP, RCE1, RIN3, RMND5B, RNF126P1, RNF17, RNF34, RPAIN, RPGRIP1, RPL14, RPL23A, RPL27, RPL30, RPL32, RPL39,
RPL41, RPL7, RPL7A, RPL9, RPLP1, RPLP2, RPS10, RPS12, RPS13, RPS15A, RPS18, RPS24, RPS29, RPS3A, RPS6, RPS6KA6, RPSA, RXFP3, S1PR2, SCAND2P, SCMH1, SCTR, SHCBP1L, SLC1A7, SLC25A31,
SLC25A40, SLC9A3, SMG7-AS1, SMIM2, SNRNP27, SNX6, SOX1, SOX14, SOX30, SPACA1, SPATA1, SPIN2A, SPTLC1, SRPX2, SSX7, ST8SIA3, STAMBP, STMN3, SYP, SYPL1, TACR3, TBR1, TECTA, TIMELESS, TLK2,
TMED10, TMEM70, TNP2, TOP6BL, TRAV8-3, TRBV10-2, TRIM3, TRIM48, TSSK1B, TULP2, UFSP2, ULBP1, ULK4, USP22, USP49, WASHC4, WDR44, YME1L1, ZBTB7B, ZFR2, ZNF143, ZNF197, ZNF221, ZNF24, ZNF35

Gene set: TLK2 knockdown 96h A375
